# LJP005 A375 24H-torin-2-1.11

Organism: Homo sapiens
Source: Enrichr library LINCS L1000 Chem Pert
Set type: genes differentially expressed after treatment with a drug or compound
Resource: https://clue.io/

Up-regulated or higher (168):
AKAP12 AKAP8 ALG13 ANKRD10 ANKRD36B ASNS ASS1 ATF3 ATF4 BACE2 CADM1 CAPN3 CAPRIN2 CARS1 CBLB CCL5 CCN3 CCN5 CCNB1IP1 CCNL2 CD55 CDK12 CDKN2A CEBPB CFB
CHKB CLK4 CROCCP2 CSNK2A2 CTH CTSK DCN DDIT3 DNAJB2 DNAJC12 DPP4 EIF3D ENOSF1 EPS8 FGG FRY GAGE3 GATA2 GATAD1 GCC2 GDF15 GOLGA8A GOLGA8B GPNMB GSAP
GSDMB GSE1 GUSBP3 H2AC6 HBP1 HDAC9 HLA-DPA1 HLA-DRA HLA-E HNRNPD HNRNPDL HOOK2 HSPBAP1 IFRD1 IRS2 ISG20 ITGA7 ITPR3 KHDC4 KLHL21 KYNU LETMD1 LGR5 LINC00342 LOC100170939
LOC100272216 LOC100499177 LOC100507619 LOC399491 LONP2 LPIN1 LRPPRC MAFF MAGEA3 MAN1A1 MCOLN1 MFAP5 MLPH MMP7 MORC4 MSLN MXI1 N4BP2L2 NBPF10 NEAT1 NOP53 NPC1 NPDC1 NPIPA1 NT5E
NUPR1 OBSL1 OFD1 OGT OPTN PARP6 PDE4DIP PDGFRL PGGHG PIGB PIGG PILRB PKD1P1 PPL PPP1R15A PRUNE2 PSPC1 RABGGTB RARRES1 RBKS RIOK3 RND3 RNMT RPL28 RSRP1
SAT1 SCYL3 SEMA3C SERPINF1 SFRP4 SLC16A6 SLC19A2 SLC35E2B SLC38A10 SLC6A15 SNHG32 SOD2 SPATA20 SPG11 SPON2 SQSTM1 ST6GALNAC5 STEAP1 STX1A SYBU TAF1D TFPI TFPI2 TGFBR3 TMPRSS3
TOGARAM1 TOM1L1 TRAF5 TRPV2 TSC22D1 TTC17 TTC19 TXNL4B UFM1 USP34 UTP14A VAT1 VPS13C VWA8 WDR45 WIPI1 ZNF277 ZNF451

Down-regulated or lower (150):
ANP32E, LPL, GLIPR1, PLK1, SEPHS1, TUBB, VBP1, SNRPG, UBE2C, GCLM, NUSAP1, BUB1, CENPA, TPX2, FABP5, AKR1B10, RIN2, STMN1, GSTA1, KCTD12, SPARC, HMGCS2, TMPO, CDC25A, CDCA3,
SFN, PBK, CA2, SMC4, AKR1C2, MYBL2, COL1A1, FSTL1, LBR, LSM1, RBP1, MAD2L1, SKP2, MATN2, PLOD2, OIP5, DTL, GAPDH, MLLT11, CD24, ALCAM, EIF4E, AKR1C3, EFEMP1, GPX3,
PXMP2, GJA1, PGAM1, MYCBP, CENPF, SRGN, LMNB2, MARCKS, MELK, TOP2A, ASPM, RPS11, DDIT4, KIF4A, TMT1A, IGFBP2, WNT5A, IGFBP5, COL4A1, NEIL3, PBX1, HMGB3, KIF11, ID3, KIF18B,
H2AZ2, KIF20A, CDC42, RBX1, SKP1, SIVA1, CDC20, F3, TCF4, SAP30, SPARCL1, SHCBP1, HSPA14, SPC25, ZWINT, NCAPG, ARHGDIB, ANPEP, FGFR3, TNFSF10, MCM10, BIRC5, GTSE1, COL4A2, CTSZ,
LAPTM5, PFKFB3, ASF1B, CDKN3, KIF14, CLU, MAP7, KRT6A, RRM2, TYMS, NTS, LMNB1, CSTA, ID1, CEP55, MCM4, POSTN, GINS2, SFPQ, ALDOC, CCNE2, AKR1C1, HEY1, GINS1, CDK1,
HMGB2, CCNF, PRDX1, RPA3, DLGAP5, AURKA, APP, EMP2, SRI, EIF5A, TGFBR2, TUBG1, CCNA2, THBS1, PDGFC, EFHD1, BASP1, KRT5, LMO2, UBE2S, POLE2, MKI67, STOM, H2AX, ASF1A
